Gene list: CPC013 VCAP 24H-BRD-K64525051-10.0
Species: Homo sapiens
Database: Enrichr library LINCS L1000 Chem Pert
Set type: genes differentially expressed after treatment with a drug or compound
Resource: https://clue.io/

Up-regulated or higher (49):
AZI2, BABAM2, ADGRB3, ATXN7L1, ERBB3, MOG, CACYBP, P2RY13, ADD3, BRD7, CDC14A, CALM1, MELK, ATP6V0C, BAIAP2, DLK2, BNC2, C2, ART3, INTS3, ZNF586, FN1, CASP6, AAGAB, TP53,
TMEM258, ARHGAP35, CREBBP, PTK2B, DCTN5, HSD17B12, DUSP1, GYS1, PIGB, CYB5B, ICAM1, PROS1, ATAT1, CD84, FADS3, HDLBP, FGA, CD164, NOSIP, CASKIN2, CXCR1, HSPH1, CLINT1, CLDN18

Down-regulated or lower (64):
EZH2, CDC14B, REEP4, RPA1, TAF6, H2BC8, RREB1, COA1, TBX10, BNIP3, OXCT1, IREB2, PPFIBP2, CRHR1, IQSEC3, MTHFD2, NPM3, IL1R1, NPHS1, HBB, DECR2, PRRC2C, IGF2R, WASF3, PPID,
APMAP, QKI, NPM1, PKLR, HSPG2, VEGFA, LPCAT4, TM4SF1, FRMPD4, BCAR3, KAT8, PRAMEF11, KCNQ2, NPY, NPAS2, TEAD3, PDE4DIP, IGHM, TAX1BP1, PRKCI, LAMB1, HLA-DRA, PPIA, HTR3A, EID1,
KCNJ12, ADAM17, CD163, SYT11, TAF4, CUL9, IKBKB, L1CAM, AHCYL2, GNPAT, PHC1, NPEPL1, ITGA2B, IGFALS
